# BB-51-ML99_1uM

Organism: Homo sapiens
Source: Harmonizome dataset NIBR DRUG-seq U2OS MoA Box Gene Expression Profiles
Set type: drug perturbation
Association: gene-drug perturbation associations by differential expression of gene following drug perturbation
Measurement: gene expression by RNA-seq

Dose=1uM, [1-(Pyridin-2-ylmethyl)indol-3-yl]methanol, SULT1A1 prodrug targeting SULT1A1, TP53 (Novartis, 29021560)

Increased expression (55):
- TIMP1 (TIMP metallopeptidase inhibitor 1)
- MT2A (metallothionein 2A)
- UPP1 (uridine phosphorylase 1)
- KRT18 (keratin 18)
- ZNF593 (zinc finger protein 593)
- MT1E (metallothionein 1E)
- NME1 (NME/NM23 nucleoside diphosphate kinase 1)
- ETV4 (ETS variant transcription factor 4)
- PFDN2 (prefoldin subunit 2)
- KRTAP2-3 (keratin associated protein 2-3)
- PDLIM4 (PDZ and LIM domain 4)
- TGM2 (transglutaminase 2)
- CCN2 (cellular communication network factor 2)
- SNU13 (small nuclear ribonucleoprotein 13)
- EIF6 (eukaryotic translation initiation factor 6)
- PHLDA2 (pleckstrin homology like domain family A member 2)
- RPLP2 (ribosomal protein lateral stalk subunit P2)
- PHC2 (polyhomeotic homolog 2)
- HMGA1 (high mobility group AT-hook 1)
- MFSD2B (MFSD2 lysolipid transporter B, sphingolipid)
- MYL12B (myosin light chain 12B)
- TUBA1C (tubulin alpha 1c)
- UBA52 (ubiquitin A-52 residue ribosomal protein fusion product 1)
- HRNR (hornerin)
- GSTO1 (glutathione S-transferase omega 1)
- FAU (FAU ubiquitin like and ribosomal protein S30 fusion)
- PFN1 (profilin 1)
- TMSB10 (thymosin beta 10)
- CSRP1 (cysteine and glycine rich protein 1)
- NDUFB9 (NADH:ubiquinone oxidoreductase subunit B9)
- SDC4 (syndecan 4)
- MRPL36 (mitochondrial ribosomal protein L36)
- EXOSC4 (exosome component 4)
- ARPC4-TTLL3 (ARPC4-TTLL3 readthrough)
- RPS15 (ribosomal protein S15)
- BUD31 (BUD31 spliceosome associated protein)
- TXNRD2 (thioredoxin reductase 2)
- RPL38 (ribosomal protein L38)
- INSL4 (insulin like 4)
- NOP56 (NOP56 ribonucleoprotein)
- EFHD2 (EF-hand domain family member D2)
- RANBP1 (RAN binding protein 1)
- FOSL1 (FOS like 1, AP-1 transcription factor subunit)
- ZNRD2 (zinc ribbon domain containing 2)
- TRIB3 (tribbles pseudokinase 3)
- NDUFS7 (NADH:ubiquinone oxidoreductase core subunit S7)
- RPS29 (ribosomal protein S29)
- FOXD1 (forkhead box D1)
- LSM7 (LSM7 homolog, U6 small nuclear RNA and mRNA degradation associated)
- RPL8 (ribosomal protein L8)
- POLR1D (RNA polymerase I and III subunit D)
- SMAGP (small cell adhesion glycoprotein)
- C19orf33 (chromosome 19 open reading frame 33)
- DNLZ (DNL-type zinc finger)
- NPM3 (nucleophosmin/nucleoplasmin 3)

Decreased expression (51):
- EDN2 (endothelin 2)
- BMP4 (bone morphogenetic protein 4)
- ACKR3 (atypical chemokine receptor 3)
- GADD45B (growth arrest and DNA damage inducible beta)
- HSPB1 (heat shock protein family B (small) member 1)
- TPM1 (tropomyosin 1)
- ID1 (inhibitor of DNA binding 1)
- HSD17B4 (hydroxysteroid 17-beta dehydrogenase 4)
- PDLIM1 (PDZ and LIM domain 1)
- MAGED1 (MAGE family member D1)
- SOX4 (SRY-box transcription factor 4)
- TMSB4X (thymosin beta 4 X-linked)
- CLU (clusterin)
- CLDN4 (claudin 4)
- SSC4D (scavenger receptor cysteine rich family member with 4 domains)
- TK1 (thymidine kinase 1)
- CLPTM1L (CLPTM1 like)
- DYSF (dysferlin)
- LOXL4 (lysyl oxidase like 4)
- SCX (scleraxis bHLH transcription factor)
- SAMD11 (sterile alpha motif domain containing 11)
- FZD2 (frizzled class receptor 2)
- NXN (nucleoredoxin)
- MMP2 (matrix metallopeptidase 2)
- DNAJB2 (DnaJ heat shock protein family (Hsp40) member B2)
- HDGFL2 (HDGF like 2)
- ZNF467 (zinc finger protein 467)
- CALR (calreticulin)
- GALNT17 (polypeptide N-acetylgalactosaminyltransferase 17)
- HAPLN1 (hyaluronan and proteoglycan link protein 1)
- COL1A1 (collagen type I alpha 1 chain)
- SYNGAP1 (synaptic Ras GTPase activating protein 1)
- SLC33A2 (solute carrier family 33 member 2)
- MXRA8 (matrix remodeling associated 8)
- WNT6 (Wnt family member 6)
- JUND (JunD proto-oncogene, AP-1 transcription factor subunit)
- CPA4 (carboxypeptidase A4)
- PLEKHG4B (pleckstrin homology and RhoGEF domain containing G4B)
- CSDC2 (cold shock domain containing C2)
- CITED2 (Cbp/p300 interacting transactivator with ED-rich tail 2)
- SYNPO (synaptopodin)
- APLP1 (amyloid beta precursor like protein 1)
- RNF187 (ring finger protein 187)
- LAMA5 (laminin subunit alpha 5)
- S100A4 (S100 calcium binding protein A4)
- ID3 (inhibitor of DNA binding 3)
- SLC12A7 (solute carrier family 12 member 7)
- BCL2L13 (BCL2 like 13)
- LIN28A (lin-28 RNA binding posttranscriptional regulator A)
- C1orf198 (chromosome 1 open reading frame 198)
- PKM (pyruvate kinase M1/2)

Link: https://pubchem.ncbi.nlm.nih.gov/compound/29021560
